Organism: Homo sapiens
Source: Harmonizome dataset LINCS L1000 CMAP Chemical Perturbation Consensus Signatures
Set type: small molecule perturbation
Association: gene-small molecule associations by differential expression of gene following small molecule perturbation
Measurement: gene expression by L1000 assay

Increased expression (271):
DDIT3, TBC1D8, PDHX, MTUS1, PECR, GADD45B, FAM174B, TMEM131L, BECN1, SLC5A5, ZBTB24, MICAL1, NOAZFP, PRSS12, BMPR2, CRLF2, NPY6RP, PNPO, ABCA3, COMMD9, PRR15L, FIBP, TBCD, PLA1A, RIMBP2,
CACNA2D2, COPS7B, PGRMC1, AGFG1, QSER1, KRR1, MAN2B1, MTIF2, ZNF710, SIGIRR, RSRC1, CYB561, USP39, GSTA3, TFCP2L1, HPS5, EML4, CXADR, NPAS2, DDB2, NEIL1, UFM1, MGST2, INCENP, ALDH3B2,
MXD3, RWDD2B, TMEM53, RARRES1, WWC1, UQCC1, RANBP17, MID1IP1, ELMO3, NNMT, SIPA1, WNT16, KCNC3, NGRN, APIP, CTDSPL, EFNA5, TIMM23, GTPBP8, DDX18, F2R, FAM193B, CRIM1, THAP9-AS1, ETV5,
SH2D4A, CHCHD7, WDTC1, SLC12A7, ARFIP1, ACVRL1, ITGB8, HOXC10, CLPB, PSME3, ERBB3, ANXA4, P3H4, AZGP1, CCDC25, BCL9, PIK3IP1, ARHGAP29, LDB1, GSTA4, CD151, DRAM1, IL15, MMACHC, ZNF408,
RRAS2, COA3, CSNK1A1, PRM1, SMARCA5, EPHB4, NBR1, FGL1, XAF1, PLA2G6, GOLGA2P5, PPP1CB, GPX1, LSM12, PEPD, LACTB2, ANKEF1, FKBP1B, ZNF280B, IFITM2, PRRG1, SAV1, PEX13, ATF6B, FNDC11,
SMPD2, DDX50, APH1B, TSN, IFNGR2, SCNN1G, FGA, PGAP4, PCGF2, CPOX, TLX1, SRD5A1, SMAD3, ARHGEF10, SERPINB9, TARBP2, ANKZF1, SUPV3L1, GTPBP3, KIAA0040, SLC16A6, PRKCI, SSH3, BCKDHB, PTPRK,
ZNF580, KCNQ1, SAC3D1, AGBL5, CBR4, YEATS2, RAB11A, DCPH1, SIKE1, CCL4, BCL6, AQP5, FGG, CEP70, EHF, ADGRL1, GNPTAB, PIP, HLA-DQB2, PCLO, TMEM120B, PCNX2, SEC24C, MID1, RBM8A,
PBLD, H1-4, USP16, FAM86C1P, BDNF, APAF1, STAT4, NBL1, GABRP, ATN1, CDK6, HOXB5, UPB1, ZC3H7A, VPS54, OCA2, RUNX3, VASH1, EXT1, ARL6IP5, CCNK, INTS1, DBT, CATSPERZ, RAB8B,
NEDD4L, ARMC9, F12, TRIAP1, NFIX, GPR137B, ZNF195, PPCS, TM4SF4, CSNK1G2, FGFR2, NAP1L1, TRIM5, PRAMEF11, PRELID3B, LIMS1, WDR41, TBC1D8B, ZNRD2, CPNE3, CNOT6, RBCK1, CNGB3, RAB17, PAN2,
CEP112, ENTPD6, HOXB7, PXMP4, FGFR4, TLR5, ZFAND1, NECTIN3, SLC25A16, LRFN4, SLC34A2, UBASH3A, ANKMY1, ETV4, SCLY, SYNPO, TTLL1, CHST1, LRRC8D, SUPT20H, TMCO6, TMEM184C, HMG20A, LRPPRC, TMOD3,
AIMP1, EFCAB6, TKFC, TNK2, THAP4, PTPN4, PRKAG2, FBXW2, PHKA2, STON1, NOX4, PTPRF, UBA5, PCNA, ANXA9, JMJD7, H2BC14, ZDHHC13, DHX58, IL15RA, KLHL24

Decreased expression (375):
PPP1R11, H2BC12, MS4A2, GCK, SH3GL2, H2BC13, BYSL, MAML3, DGKI, VPS50, MANF, ADAMTS7, IMPG1, RAVER2, PLCXD1, RPS4X, TUBB6, SOX2, IFNW1, PPBPP2, TAS2R1, EPS15L1, MGAT4C, PDE1B, BEGAIN,
RPS13, FUT9, FCGR1A, FMOD, PHB2, HIC2, SSTR2, RPLP0, CDYL, ZNF117, RPL9, HGFAC, B3GALT1, ZNF135, KCNC2, RPS27, BEAN1, SIX6, ANKRD34C, DENND1A, SPATA2, CADPS, OR6A2, LPAR4, CDA,
GJA4, OR2F2, TNN, SLC26A3, MROH9, WNT2B, PLTP, TUBGCP4, TPSAB1, MSANTD2, GFAP, ATP5F1A, PIP5K1B, TNMD, TBX4, EML1, TAF1A, GYPE, KIAA1549L, INSL5, RPL30, SLC25A6, USP2, FH, BEND5,
BMP5, CPA3, SRSF5, KIF24, MYL10, RPS15, LAMC2, NYX, NUDT7, CLIC1, GALNT12, CCDC71, IL4R, RHOA, NAB2, HLA-G, PQBP1, CRYGB, ADRA2A, PI4K2A, ZCCHC4, SLC2A4, ZG16, TREML2, ZNF430,
CD177, CEBPB, FKBP2, GMEB1, XIAP, COL17A1, ZNF510, PAPOLB, TOP1, MCF2L2, FOXG1, TAS2R16, RETN, ZNF250, OR7A10, SVIL, GNRHR, BRD7P3, RPS14, SLC67A2, OSGIN1, GYPA, MLXIPL, SRPRA, APLNR,
KLF3-AS1, CRHR1, TPMT, OTOR, MYL7, RING1, PURG, CYRIA, CLIC3, OGDH, TCEAL2, RFXAP, CYP11B2, PVT1, CORO2B, CLDN6, ITM2A, CTAGE1, ULK4, ALX3, NMBR, KLHL18, TLK2, NHLH2, NDUFB4,
ITPKB, RGS6, CDC45, ANGPTL4, TIMM17B, PEX19, HINT1, CCT5, RRP12, F11R, DDOST, AMPD1, TMPRSS11E, RPL7A, MIR9-1HG, SETBP1, HLA-B, IL4, SEPTIN7, RPS9, CELF3, SAA3P, NAP1L3, PCDHA6, PAPPA2,
GNE, EPM2A, NIN, IFNA16, ZNF711, RGS20, ADCY10, CDO1, DLX5, CBFA2T3, CAPN9, CCDC177, NACA4P, GUCA2A, MYO1D, NKX2-2, LIM2, PAX6, LALBA, GAN, FOXJ2, ZNF609, MCF2, EEIG1, ZNF157,
OR11A1, TCN1, GCG, GLI1, TMEM151B, NOX5, LRP4, ZNF493, GPM6A, ZSCAN9, ALAS1, GDAP1L1, CALCB, MYO7B, CCKAR, RPS3A, DIO3, TRMT44, CA4, RBM14, GCM1, MYL1, ERP44, BAIAP2L2, E2F5,
SRCAP, HOXD13, RXRA, KCNA1, CCDC144A, CCDC51, GPR88, MYL9, SYCE1L, ZNF254, FCRL2, PRKCB, MSL3, PRDM2, PRDM4, CNNM4, JTB, INTS3, CLSTN2, MARCHF3, IL17RA, GNRH1, CST4, MATN2, HAND2,
NFKBIL1, KIFC3, FAM13C, TPPP, PUS3, PDZD7, MTMR7, SYNCRIP, FFAR3, MS4A12, ZNF165, ITPKA, P2RY13, MED27, HSP90AB1, B4GALT3, ENOSF1, BPESC1, PRDM10, EXOC2, RBM19, ZNF274, ODC1, GRK1, GPR153,
KLHDC8A, SLC2A1, DGCR5, GPR162, RPL39, DIRAS3, CNR1, IFNA2, CYP2A6, GNAS, HYOU1, NEUROD1, ST3GAL4, RABIF, PRTN3, UBA52, DHRS9, SMCHD1, ENTPD3, INS, SCN2B, RPS27A, VPS35, INPP4A, MLNR,
ZNF391, CRYBA1, TAC3, TAL1, EXOC6B, CEBPA, LCOR, SPP1, FAM162A, CCT4, TRMT9B, ADCY8, KANSL1L, CENPI, OR2W1, LUZP1, CALCR, ZNF197, LSM2, TRIM36, RPL31, RPL11, ADAM7, EPHA7, GABRG3,
MYH11, CCNB1, CSF2, NOL11, ATP1A2, DPT, FOXE1, ANKRD36BP2, NR5A1, ZNF271P, SIGLEC6, ACTL8, QKI, CFAP43, OR1A2, PBOV1, XCR1, TDRKH, ADTRP, CA2, KIAA0408, SLC18A2, ZNF287, OGN, RAB40A,
SALL1, LEP, SERPINB8, ELAVL3, ADGRA3, DLX2, SPRR3, SCN1A, PLEKHA2, ST18, ICAM4, DLGAP1, CD84, ARHGAP17, NGF, KBTBD2, TNFRSF17, CASS4, PDGFRB, MTHFD1, CSNK1E, RHD, RABGAP1, RGS17, FZD1

Set: BRD-K39411863
